Organism: Mus musculus
Source: Enrichr library RNAseq Automatic GEO Signatures Mouse
Set type: genes differentially expressed between conditions of a GEO RNA-seq study

Up-regulated or higher (250):
Bcl2a1b, Gm6637, Dapk2, Gzma, Capn2, Ccdc50, Klrk1, Birc5, Gem, Casp3, Ptms, Ap1s2, Alcam, Sh3bgrl, Cdc25b, H2bc8, Bhlhe40, Lrrk1, Sytl2, Lgals3, Mki67, Aspm, Itgb1, Hk2, Il12rb2,
Kif18b, Gpx8, H2bc24, Cdca2, H2-Q10, Kcnk5, Serpinb1b, Atf6, Heatr9, Med12l, Ptpn13, Ctla2a, Ncapg2, H2ac7, Tbkbp1, H2ac6, Rab8b, Galnt3, Uhrf1, Cx3cr1, H2ac10, S100a13, Ybx3, Plek, Gnptab,
Rora, Nptn, Slamf7, Hip1, Stk32c, Nkg7, Snx10, Mt1, Stmn1, Ccnb1, Id2, Tspan2, Ska1, Stard10, Coxfa4l3, Lgals1, H2ac8, Garin3, Tigit, HIST1H2AP, Ttc39c, Zbtb7b, Arhgap11a, Batf, Ca5b,
Cdc20b, Ddx28, S100a4, Cd44, Atxn1, Rap1gap2, Cdca8, Incenp, E2f2, H2ac12, Adgrg1, Ly6a2, Pfkp, Anxa1, Zyx, Acot7, Bub1, Niban1, Anxa2, Dock5, H4c12, Top2a, Stx11, Prf1, Fgl2,
Ccr2, Lamc1, Pacsin2, Cit, Il2rb, Ccl5, Fam89b, Myo1f, Pclaf, Arhgap26, Tnfrsf8, Spag5, Errfi1, Apobec2, L1cam, H1f1, Prr11, H2ac11, Chsy1, Runx2, Pmaip1, Emp1, E2f8, Tacc3, Ctla2b,
Rgs1, S1pr5, Cyba, Ern1, H2bc3, Slc25a24, Ezh2, Eea1, Kif11, Ckap2l, Itgam, Wdr95, Bcl2a1d, Itgax, Ncapg, S100a6, Gimap7, Ccna2, H3c2, Esm1, Tbx21, Serpinb6b, Prr13, Crot, Cox17,
Zeb2, Ikzf3, Nabp1, Gna15, H2ac4, H3c15, Kif15, Klrb1c, Ptprj, Gsap, Cdk1, Klrg1, Ctsd, P2ry12, Rbm47, Plscr1, Cenpf, Tpx2, Lmnb1, Xdh, Itga4, H2ax, Swap70, H2ac13, Adrb1,
Rap2a, Nsd2, Rrm2, Il18r1, H2bc9, Slc2a3, Knl1, Itgb2, Prc1, Abracl, Gm29094, Diaph3, H1f3, Hmmr, H2bc14, H1f5, Epas1, Smpdl3b, Osbpl3, Itgal, H3c13, Pogk, Ube2c, Ccr5, Nhsl2,
Lilrb4b, Mapre2, Gzmk, F2r, Klre1, Slc66a3, Endod1, Nrp1, Zdhhc2, Arsb, Spn, Ccnb2, H2bc4, Dstn, Arl4d, Cmklr1, Pik3ap1, Septin11, Havcr2, Il18rap, H2bc15, S100a10, H2az1, Lancl3, Dgkh,
Nek2, H2bc18, Lilrb4a, Mis18bp1, Klrc1, Il10ra, Cd48, Chst11, Nusap1, H2ac15, Entpd1, Gzmb, Serpinb9, Palm, Kcnj8, Cenpe, Ncald, Cobll1, Gpr55, Rnf216, Itga1, Popdc2, Ahnak, Hopx, Ly6c2

Down-regulated or lower (249):
Abca1, Abca3, Abtb3, Actn1, Acvr1b, Adcy6, Adnp, Afap1, Afdn, Aff3, Akap11, Akt3, Als2cl, Amigo2, Ampd3, Apex1, App, Arhgap35, Arhgap5, Arhgef11, Arrb1, Atad3a, Atp1b1, Atp8a1, Atxn2,
Axin2, Bach2, Bambi-ps1, Baz2b, Bcl2, Bcl7a, Bcl9, Bcor, Bicdl1, Bzw2, Cad, Ccr7, Cd2ap, Cd55, Chst15, Cnksr3, Cnn3, Cnr2, Cxxc5, Cyth3, Dag1, Dapk1, Dapl1, Dntt, Dop1a,
Dph5, Dusp10, Dzip1, Eef2k, Eml5, Eng, Entpd5, Epb41l2, Ephx1, Ets2, Evl, Exosc6, Ext1, Eya2, Faah, Fam241a, Fam78a, Filip1l, Fmnl3, Fntb, Foxo1, Foxp1, Gart, Gid4, Gm1043,
Gm14288, Gm15280, Gm18407, Gpatch4, Gpr146, Gprc5b, H2-Oa, H2-Ob, Hdac4, Hook1, Hsdl1, Ifngr2, Igf1r, Igfbp4, Ighd, Ighm, Il4ra, Il6ra, Il6st, Il7r, Inpp4b, Insr, Irs2, Itgae, Jakmip1,
Jaml, Kbtbd11, Kcnn4, Kdm5b, Kif13a, Klf7, Lcor, Ldhb, Ldlrap1, Lef1, Lrig1, Lrp6, Ltb, Lypd6b, Maml3, Map3k14, Map7, Mdn1, Mgrn1, Mical3, Mmp15, Mthfd1, Mtss1, Mturn, Mvb12b,
Mybbp1a, N4bp2, Nckap5l, Nedd4l, Neurl1a, Nfix, Myc, Nrip1, Nsg2, Pacsin1, Pakap, Pard6g, Parp8, Patj, Patz1, Pdk1, Pdlim4, Peli1, Pik3ip1, Plekha1, Plxnb3, Pprc1, Prmt3, Ptk2, Qser1,
Rab3ip, Rab6b, Rai1, Ralgps2, Ramp1, Rapgef4, Rapgef6, Rasa2, Rcc2, Rcsd1, Rere, Retreg1, Rflnb, Rftn1, Rgcc, Rgs10, Rhobtb2, Rnf144a, RP24-560O24.2, Rreb1, Rrp12, Satb1, Scml4, Sele, Selenop,
Sell, Sema4b, Sesn3, Sh3bp5, Sh3pxd2a, Slc11a2, Slc12a7, Slc14a1, Slc16a5, Slc25a23, Slc28a2b, Slc43a2, Slc49a4, Slc6a19, Slfn5, Smad1, Smyd3, Socs3, Sorcs2, Sox4, Spred2, Spsb1, Ssbp2, Ssh2, St6gal1,
St8sia1, Stard5, Strbp, Syde1, Syde2, Taf4b, Tanc1, Tasor2, Tcf7, Tdrp, Tet1, Tet3, Tgfbr3, Tgtp1, Thada, Tlr7, Tmeff1, Tmem108, Tnfrsf26, Tox, Treml2, Trib2, Trio, Trub1, Tspan13,
Tsr1, Ttc27, Ttc28, Ttc3, Ttyh3, Usp28, Usp53, Utp14b, Utp20, Vipr1, Wdr12, Whrn, Wnt5b, Zbtb20, Zdhhc14, Zeb1, Zfp217, Zfp281, Zfp354c, Zfp395, Zfp652, Zfp710, Zfp827, Znrf1

Gene set: Inhibitory Sustains Precursor Resistant GSE160758 3
Study: GSE160758
